LJP005 BT20 3H-GSK-690693-1.11
Homo sapiens, Enrichr library LINCS L1000 Chem Pert

Set type: genes differentially expressed after treatment with a drug or compound
Resource: https://clue.io/

Up-regulated or higher (26):
SFRP1, CHIC2, CXCL2, TACSTD2, CEBPD, SERPINA3, ATF3, KRT5, ADAMTS1, ARID5B, CCNG2, EFEMP1, GATA3, KRT19, TGFBR3, PDGFD, TUBA1A, FST, ERBB3, ABCA8, DEPP1, ALDH1A3, PLAT, TMT1A, MAN1A1,
SERPING1

Down-regulated or lower (9):
- ADM (adrenomedullin)
- CALML4 (calmodulin like 4)
- CHN1 (chimerin 1)
- GATA2 (GATA binding protein 2)
- GCNT3 (glucosaminyl (N-acetyl) transferase 3, mucin type)
- MMP3 (matrix metallopeptidase 3)
- MSLN (mesothelin)
- PRDX2 (peroxiredoxin 2)
- SLC16A3 (solute carrier family 16 member 3)
